# CPC014 MCF7 6H-isotretinoin-10.0

Organism: Homo sapiens
Source: Enrichr library LINCS L1000 Chem Pert
Set type: genes differentially expressed after treatment with a drug or compound
Resource: https://clue.io/

Up-regulated or higher (34):
- PPP1R14B (protein phosphatase 1 regulatory inhibitor subunit 14B)
- NTRK2 (neurotrophic receptor tyrosine kinase 2)
- SORBS3 (sorbin and SH3 domain containing 3)
- EP300 (EP300 lysine acetyltransferase)
- MYO1F (myosin IF)
- GUF1 (GTP binding elongation factor GUF1)
- TP53BP1 (tumor protein p53 binding protein 1)
- PTK2B (protein tyrosine kinase 2 beta)
- BNC2 (basonuclin zinc finger protein 2)
- PKLR (pyruvate kinase L/R)
- TRIM13 (tripartite motif containing 13)
- EDA2R (ectodysplasin A2 receptor)
- HK1 (hexokinase 1)
- PROS1 (protein S)
- ABCA1 (ATP binding cassette subfamily A member 1)
- PTPN12 (protein tyrosine phosphatase non-receptor type 12)
- RGS5 (regulator of G protein signaling 5)
- ERGIC3 (ERGIC and golgi 3)
- APIP (APAF1 interacting protein)
- CRTC3 (CREB regulated transcription coactivator 3)
- MPP3 (MAGUK p55 scaffold protein 3)
- IGHM (immunoglobulin heavy constant mu)
- USP14 (ubiquitin specific peptidase 14)
- RREB1 (ras responsive element binding protein 1)
- ATP6V0E1 (ATPase H+ transporting V0 subunit e1)
- ALDH18A1 (aldehyde dehydrogenase 18 family member A1)
- ACTL7A (actin like 7A)
- LRP5L (LDL receptor related protein 5 like (pseudogene))
- CDKN1B (cyclin dependent kinase inhibitor 1B)
- REEP4 (receptor accessory protein 4)
- HLA-F-AS1 (HLA-F antisense RNA 1)
- COX7B (cytochrome c oxidase subunit 7B)
- COX7A2 (cytochrome c oxidase subunit 7A2)
- RPL18 (ribosomal protein L18)

Down-regulated or lower (12):
- ALDOC (aldolase, fructose-bisphosphate C)
- BEX4 (brain expressed X-linked 4)
- CAPN9 (calpain 9)
- CD3G (CD3 gamma subunit of T-cell receptor complex)
- CD7 (CD7 molecule)
- DECR2 (2,4-dienoyl-CoA reductase 2)
- GABRA6 (gamma-aminobutyric acid type A receptor subunit alpha6)
- KIRREL1 (kirre like nephrin family adhesion molecule 1)
- NOSIP (nitric oxide synthase interacting protein)
- PYY (peptide YY)
- RELB (RELB proto-oncogene, NF-kB subunit)
- ZNF287 (zinc finger protein 287)
